# CATSPER2

Organism: Homo sapiens
Source: Harmonizome dataset LINCS L1000 CMAP CRISPR Knockout Consensus Signatures
Set type: gene perturbation
Association: gene-gene associations by differential expression of gene A following perturbation of gene B
Measurement: gene expression by L1000 assay

cation channel, sperm associated 2. Calcium ions play a primary role in the regulation of sperm motility. This gene belongs to a family of putative cation channels that are specific to spermatozoa and localize to the flagellum. The protein family features a single repeat with six membrane-spanning segments and a predicted calcium-selective pore region. This gene is part of a tandem repeat on chromosome 15q15; the second copy of this gene is thought to be a pseudogene. Alternatively spliced transcript variants have been found for this gene. [provided by RefSeq, Jan 2014] (NCBI Entrez Gene Database, 117155)

Increased expression (250):
KRT7, DLK1, S100P, PEG3, SERPINA3, HSPB1, SSBP2, LTF, MUC16, WFDC2, EMX2, MSMB, MLF1, SLPI, TNFAIP3, EYA2, SNAP25, CD14, SCGB2A1, FIS1, TARBP1, PTGES, PEG10, PLCB1, RGCC,
OXTR, TACSTD2, COG7, TNFSF10, GNAS, MAL, TLR5, GABRP, ZIC1, RGS10, TBC1D8, CYP1B1, SYT1, GPRC5A, BASP1, LITAF, EHF, FOLR1, HLA-DQA1, UPK1B, SCGB1A1, TGM2, ANO1, CP, PALMD,
YBX3, CLDN10, NME5, TFPI2, AKR1C2, KLF9, ZKSCAN1, UCP2, SGMS1, COPS7A, BHLHE41, TAGLN2, CLDN8, BCAS1, KRT19, GRAMD2B, DRC9, S100A11, F3, LRRC23, AMPD3, AGTPBP1, CYP4B1, FAM171A1, EFHC1,
CHI3L2, HSPA1A, ALOX5AP, CD9, CSTA, NCALD, ARHGEF3, MMP7, THBS1, TPM4, COCH, MYOF, BBOF1, NCOA3, GDI2, NEBL, TJP2, CAPNS1, DKK1, KDELR3, ABCG1, FBXO11, APOD, FOXC1, IFI44L,
PPP1R9A, VAMP8, MAP9, SIX1, OSR2, ATXN1, FXYD3, F5, SHTN1, GREB1, CD59, KRT23, MECOM, CD4, RBPJ, DCLK1, SERPINA5, MLPH, SLC39A4, OSBPL9, DEFB1, AHI1, COL4A5, ZNF331, IL1R1,
DHTKD1, UCHL1, WWOX, DCLRE1C, ZMAT3, BPIFA1, MBL2, SEMA3C, ZC2HC1A, GNG4, CETN2, DEPP1, ALDH3B1, PIP, NQO1, RAB11FIP1, TPPP3, RIOX2, SPAG1, SORBS2, PLEKHB1, ENPP2, ACTA2, SNAPC1, UFC1,
PPP1R15A, NR4A3, DHRS2, ARL3, NR1D2, DAZAP2, FRMD4B, CYP24A1, GRIA2, SCNN1A, MYBPC1, CD163, MED6, ASAP2, RCBTB2, STAT3, RCAN2, RBM3, STATH, DNM3, AGR2, PABPC3, SOSTDC1, TRIM8, CPD,
DNAJC6, SERPINF1, FOSL2, AHR, PDHX, BPHL, THBS2, FAM114A1, ZBTB10, PERP, ROBO1, MUC5B, ANXA3, SIK1, PTK2, KIF3B, PCLO, CYP1A1, IFT57, RDX, NFATC3, PRKCQ, PLIN3, SH3TC1, NKX2-1,
COPA, ELF5, BICD1, ATF7IP, PCOLCE2, CTSH, PRAME, MEIS2, FAM107A, PLEKHA5, ZFHX3, TMEM231, HIVEP2, CRYBG3, BIK, PTER, KCTD12, PHYH, AZI2, HSPA12A, S100A2, IL6ST, CCL20, SPP1, CFAP20,
AZIN1, NT5C2, ENO2, GPR183, ABCA1, ZNF394, ANO10, PEX2, ZNF277, VSIG4, RFTN1, BCAT1, PNMA8A, JUNB, IL10RB, SQLE, AKAP9, FBXL7, LAMC2, LTBP2, C5AR1, RARRES1, ALDH1A3, CPM, KCNN4

Decreased expression (250):
DNAJA3, CXCL14, CA2, CHAC1, TMEM158, LSM5, NPY1R, SLC6A8, CD320, HS2ST1, SPINK2, TNC, GJA1, PLS3, SDC1, LGALS4, HEPH, MYBL1, GBP1, HSPA13, CDH17, GREM1, REG1A, IMPA2, GPA33,
FABP1, SERPINE2, HOPX, PRDX2, REG3A, SLC16A1, NUDT9, EIF5A, LYZ, PRSS3, S100A4, MSN, PI3, SCAND1, ACAA2, CASP2, DSG3, HBB, AKR7A3, KANK1, PXDN, CLC, SLC39A14, G0S2, RGS5,
LRP8, LMNB1, CDC7, SLC3A1, ADIRF, BGN, MUC2, SPINK1, USH1C, FZD5, MAFB, AKAP7, ALDOB, NECTIN3, SNCA, PDZK1IP1, PCDH17, SLC7A8, FRZB, INTS1, PPBP, ADO, ST6GAL1, DPYSL3, TFF3,
VPREB3, TST, TSPAN3, FABP4, SERPINB5, ELAC2, SLC75A1, AQP1, DCHS1, CXCL9, COL14A1, GSTM3, GAS1, VIL1, AGT, OLFM4, REG1B, RASGRP2, SMTN, EPHX2, HBD, PLCB3, GUSB, TMEM106B, MSL1,
XPO7, LRRC15, NELL2, DPY19L1, TSPAN13, HSD17B2, CBR4, DNASE1L3, DCK, NEO1, KRT1, PRF1, RANGAP1, HNRNPM, STUB1, MALL, EEF1A2, ATP5F1D, ITGA7, CPA3, CCL21, GIPC2, SLAMF7, MEP1A, FSTL1,
PLN, ADRA2A, SLC4A4, MFAP2, TPP1, PLK1, RIDA, PLXNB2, TSPAN7, ARHGEF18, CXCL11, SLC20A1, KRT20, HMG20B, MMP12, MYO1A, CEACAM7, DNMT1, SERPINI1, CALML3, CCNF, AOC1, CDHR5, PSAT1, CHST2,
DMBT1, MTCL1, ZG16, PLVAP, HIP1R, ELANE, RBM34, SDF4, ADGRG6, TECR, FBLN2, PLCXD1, SELENBP1, GNG11, ENPP1, PF4, BANK1, CDK11A, CTSZ, CEACAM5, ABCB1, CYP27B1, GUCA2A, ETS2, ZMIZ1,
MUC13, SLC35D1, FUT1, CDC25B, EFHD2, FANCI, KHK, GGH, DDAH2, MGAT4B, HSPB8, MGRN1, S100A8, CAPN15, CXADR, GRK5, ASPN, SEL1L, XK, GNG12, HSD17B6, PRODH, GPAA1, UGT2A3, NME3,
ACADVL, NETO2, DOK4, TGFB3, PTGER3, GTF3C1, DES, SPRR2B, HLA-DOB, PCGF3, PTGDR, SUV39H1, DEFA5, TSC2, MED22, MED16, HNRNPL, EPPK1, MINPP1, SI, ITGA6, ACTC1, PDE2A, PCK1, TGFB1,
SPRR1A, CD69, FOXF1, TNFAIP6, NPTX1, VCAM1, WARS1, SLC25A15, SLC4A2, DPEP1, IL7R, ZCCHC14, CD36, GSTA1, VCL, TENT4A, ADAM19, MMP9, ANKMY2, EPHA2, DGAT1, LMNB2, ALAS2, SHMT1, LONP1

Link: https://ncbi.nlm.nih.gov/gene/117155
